Organism: Homo sapiens
Source: Enrichr library LINCS L1000 Chem Pert
Set type: genes differentially expressed after treatment with a drug or compound
Resource: https://clue.io/

Up-regulated or higher (75):
ADAMTS8 AHNAK AP1S1 APOC1 ARHGDIA ARHGEF10 ASXL2 ATP6V1D CA14 CASP6 CD320 CDK1 CDK10 CEP57 CHIC2 CYP1A2 DECR1 DECR2 DNAH9 DR1 ECEL1 EIF2B3 EIF4E ENOPH1 FOXM1
HNF4A HOXA11 IL16 IL6ST IMPG1 IRS4 ITIH4 KCNF1 KCNMA1 KCTD14 LMX1B LPGAT1 MAP2K2 MBNL1 MEIS3P1 MPZL1 MT1G MTMR7 NBR1 NCR3 NQO2 NR4A1 NRXN2 NUDT7 OLFML2B
OTOF PIN1P1 PLSCR2 PLXDC1 PLXNA1 PODXL POLR3F PPIE PPP1R14B PTBP2 PTPN21 RFX1 RIMS2 RNASEH2A RNMT RPL31 SLC29A1 SLC38A7 SLC3A2 SOD2 SPAG4 SPINK2 SRC SRCAP TDRD3

Down-regulated or lower (83):
ABLIM1, ADCY2, ALDH18A1, ALDH3B1, ALMS1, ALOX5AP, AMIGO2, ANKMY1, AP2S1, APOE, ARHGAP15, ARHGAP25, ASPH, BCKDK, BCL10, BCLAF1, BCR, BFAR, BMAL1, BMP7, BRD3OS, BRD4, BTK, C6orf62, CASP2,
CASP3, CCDC81, CCHCR1, CD300A, CD53, CD55, CD59, CDH4, CDK1, CDK5R1, CHD7, CHD8, CXCR4, DDX27, DHRS2, DLEC1, DMP1, DOCK6, DPT, DRD1, EPB41L3, ESR1, FAM184A, FBRS, FBXL15,
FDPS, FOS, FSTL3, GTF2H2B, H2AC11, HMGCR, HMGCS1, IDH2, IFNA2, KBTBD2, KHDC4, LSM14A, LSR, METRN, MRPS16, MTCL1, NALF2, NFE2L2, NTRK2, OXA1L, PIN1, PNKP, PYGL, RAI14, RALA,
RARB, RBM15B, REX1BD, RXYLT1, SENP6, TAF1D, TOP2A, ZNF586

Gene set: CPC012 NPC 24H-pz0004-10.0
